Set: CRCGN015_MCF10A.WT.HP_24H:M10
Species: Homo sapiens
Database: Harmonizome dataset Carcinogenome Chemical Perturbation Carcinogenicity Signatures
Description: methylhydrazine sulfate 100.8 um perturbation at 24 h in MCF10A.WT.HP (Carcinogenome)
Set type: small molecule perturbation
Association: gene-small molecule perturbation associations by differential expression of gene following small molecule perturbation
Measurement: gene expression by L1000 assay

Increased expression (11):
- RRS1 (regulator of ribosome synthesis 1)
- AMDHD2 (amidohydrolase domain containing 2)
- CXCL2 (C-X-C motif chemokine ligand 2)
- TSEN2 (tRNA splicing endonuclease subunit 2)
- KLHL21 (kelch like family member 21)
- MELK (maternal embryonic leucine zipper kinase)
- ACAA1 (acetyl-CoA acyltransferase 1)
- SNAP25 (synaptosome associated protein 25)
- AGR2 (anterior gradient 2, protein disulphide isomerase family member)
- PSPC1 (paraspeckle component 1)
- REV3L (REV3 like, DNA directed polymerase zeta catalytic subunit)

Decreased expression (13):
CD58, TLK2, TRAPPC3, CHIC2, DYNLT3, DCK, OXA1L, PFN1, PCCB, TRIB3, UBA6, FPR3, NCF2
